CDK7 knockdown 96h HT29
Homo sapiens, Enrichr library L1000 Kinase and GPCR Perturbations

Set type: genes differentially expressed after knockdown, knockout, mutation or overexpression of the named gene
Resource: https://clue.io/

Up-regulated or higher (300):
SLC12A4, FMO4, HIC1, TEX13A, SLC7A10, TRBV10-2, ZSWIM1, VPS50, DNAJC28, GPR31, RING1, BIRC5, TES, TCP10L3, IL12A, CYLC2, LATS1, WDR59, MGAT5, ZNF287, H2BC11, CD58, ACSL6, TTC22, CIITA,
MYO7B, NEUROD4, RGS14, VWA7, NYX, KPNA1, ARSB, GNAO1, ZNF280A, NAG18, SMIM2, DR1, SNX13, ADCY10, GPS2, SCGB1D1, TEX28, OR10H3, GLRA2, KLHL18, SLC2A4, SDHB, F2RL2, KRT19P2, RARB,
CYLD, ATP9B, CASP10, TAS2R4, GABPB1, KIAA0509, ZNF669, IL23A, CD5, MTNR1A, PPP2R2B, EXTL1, BIN3-IT1, ANGPTL8, SLC38A7, ZNF343, ZKSCAN3, RPL23A, H3C1, ADAM18, RGS6, SLCO5A1, KRT38, KCNA1, AP4S1,
SLC9A3, ATPAF2, ZNF132, AFF4, PIK3C3, SPATA31C2, SSTR4, EDA, KLHL22, TOP3A, SKP1, CTNNA3, S100A4, RPS6KA6, LDLR, SMR3A, ERC2, IL1RAPL2, FAM224A, TMEM222, WNT2B, RAD51B, OR7E19P, ZPR1P1, KIAA1654,
BBS9, JMJD6, CNOT9, PI4K2A, CENPO, CTSD, HOXD12, PLA2G2F, SCN10A, SSX7, CNOT2, ROS1, DRP2, ZNF614, ST8SIA1, PCDHA10, LOC100093698, SIGLEC8, OPN1SW, RYR2, SLC25A30, SLC39A9, MYEF2, KLHL20, PGLYRP4,
LRRC41, LOC257152, TP53AIP1, NOP14-AS1, H2AC18, PCDHA2, ADRA1A, PFKL, MPC2, PMFBP1, OR11A1, HLA-DRB6, ALX3, IDS, KCNK15, CMKLR2, TSC22D2, ZNF221, NEUROG3, PIWIL2, ZIM2, GRIN2B, ARFRP1, APBA1, TRPC3,
THNSL1, SPIN2A, HECW1, HCRTR1, IKBKE, LY9, PTPRJ, TEX15, HR44, MTERF4, SPATA1, CHD2, GUK1, TACR1, SIK2, DCLRE1C, ABCB9, PCDHGA1, PRRG3, XCR1, OR1G1, LIPA, IL21, PORCN, TRIP11,
NUDT7, GTPBP1, LINC01558, DNAJC8, CTNS, TSSK1B, PVT1, H2BC15, CCKAR, GPR75, GP6, KLHL35, FOSL1, CYLC1, LCOR, SEMG2, TAAR5, DUS2, KIF1A, HCG4B, SEMA4F, ACSS3, PHACTR4, BTN2A2, FER1L4,
KSR1, C1orf159, HIPK3, SLC25A46, CRYBA4, KDM4A, FAM76A, RNF122, MAMLD1, PDS5A, KRTAP1-1, SCN7A, MC1R, SMAD5-AS1, HPS1, RFX3, SLC38A6, GOSR2, CDKN1A, NFATC1, NRP2, CPN2, MYO19, KRTAP2-4, LINC00652,
PCNX2, PCDHGB5, DOCK5, LOC100507164, IL36R, RPS6KB2, EIF5A2, DMAC2L, PRAF2, ATP2B2, OR10J1, EFNA5, PCDHGA10, SLCO1A2, MAGEC2, FLJ20712, KIAA0319, MTMR10, FZD9, PKDREJ, NPY4R, ANTXR1, PCIF1, CC2D1A, TEF,
ABCD1, SLC49A3, DUSP8, CNOT4, HMGA2, INPP5K, FRMPD1, GPR132, OTUD7B, SFT2D2, TULP2, PTPN22, BAIAP2, B3GALT1, GCNT4, CAPN10, OCM2, PCDHGC3, LOC100506469, CNGB1, ZNF335, GNA13, ZNF550, ALK, EMX1,
CXXC1, XPO4, PSORS1C1, INPP1, GLRX3, TECTA, NPY2R, ABL2, MC5R, KLHL36, NCR1, ITGB5, ICAM3, KCNE2, FBXL8, HLA-DRB4, LINC01587, LOC100505870, GPR157, C13ORF41, PRDM16, STK4, GPR52, CGGBP1, MAU2

Down-regulated or lower (299):
LIG3, MEIS2, OPRL1, BCL2L10, PSIP1, RPL3, MAGEB3, REXO4, RPL29, HNRNPH3, JRK, CCDC57, RANBP2, EDRF1, THOC5, HLCS, RPL21, BTF3, H6PD, VENTXP1, METTL2B, FCN2, TIMELESS, RND3, STEAP4,
C2CD5, SNX1, CRHR2, RPL13A, TNKS, CDH7, TMEM212, OR7E24, INTS15, DCAF13, LAP3, ACO1, INSRR, SMAD9, RPL4, VPS37C, DDAH1, BMS1, KIF24, TAS2R7, PHAF1, PATZ1, PPWD1, ZIC4, FKTN,
GTF3C3, SLC6A7, KLK15, ATF5, F10, CAT, KIF18B, ABCC8, MYCNOS, MTHFD2, SLC11A2, CLCN1, GEMIN7, CEACAM4, RPL6, PRR15L, NUP188, LOC100287483, MAGIX, ZNF41, NBR1, FFAR2, MAP6D1, OSBP, UBE3C,
OR1F2P, CDKL5, MRPS2, HROB, MAGEL2, RAE1, CNDP2, SPATA31F2P, SDC1, RPL19, CEP135, RPS15, HTR6, ROR2, CBLN1, RABGGTB, TP53BP1, LOC100129648, UBXN7, OTUD4, PTCH1, MKS1, TPSD1, MYH15, PRPF38B,
DCTD, ACHE, ZNF493, MIA2, RPL34, RPL12, RPS16, RUVBL1, MT4, URB2, TAT, RPIA, ABITRAM, LOC100506571, CFL1, GH2, NEUROD2, ASMT, RPL32, HOXA10, RNH1, PARP1, PRMT8, EXOSC5, IL5RA,
STXBP2, ADAMTS8, FOXL1, TBXT, CDC40, INTS7, TXNRD2, ADGB, LRRC14, SNAPC4, LAMA1, A4GALT, CLBA1, VAMP7, SVEP1, MASP2, VIPR2, DDX31, RPL9, RAB40C, L2HGDH, FBXW2, HSPB1, TRIO, RPF1,
RPS24, PRRC2B, HS3ST3B1, CSNK1G1, RARS2, CRYBB2, ZNF384, THRA, GLRA3, KCND3, ANKRD34C, HINFP, HUWE1, HJURP, RPA4, EEF1A1, PAPPA2, RPS20, CXCR1, SPDEF, INTS14, RPL10A, MTMR1, IFNA10, PIK3R4,
PRKN, BLVRA, TIMM23, ZNF518A, ULK4, COPB2, KDM8, RAD17, ATP2B3, HDAC2, KIF22, DKC1, NIN, UTF1, POMT1, EEF1B2, RPL24, HSD3B1, RPS19, RFC1, EFCAB6, SLC30A5, ANKMY1, NHERF4, ADGRV1,
XPC, TMEM177, KIAA0408, RAB33B, LPGAT1, BUB1, BRSK2, NPHS1, FABP5, KIF17, RPUSD2, MSX2, HNRNPA1, CTNNAL1, TRAF2, CDK1, SOX30, CTNNA1, CDT1, KLHL23, SMARCA5, SLC25A42, ATXN2L, TAF9, MMP25,
SREK1, CDK7, GABRA4, LIM2, MEF2D, SESN1, INTS13, SCTR, NPAS1, TUBA8, KHDRBS1, ECH1, TTLL5, IQCH, PHC3, RPL17, LRRN2, LARP7, REPS2, LGALS4, RPL13, DHFR, DNAAF8, KCNAB3, MMP26,
TAS2R13, REPS1, CDH20, GIPR, ZNF16, TMEM94, KANK1, CROCCP3, XPA, RXFP3, ASIC3, PSPN, ATP1A3, DCAF11, TCF3, URM1, FGFR2, RPS10, RBMXL2, WDFY3, PAXIP1, TNN, ZNF839, ELL, CHTOP,
TLE1, CHRD, INPP4B, GAR1, KCNK7, TAS2R8, RPS23, UTP18, PSD, CCT8, GNL3LP1, PSG9, RPL7A, TOMM70, LARGE1, SLC12A3, RABEPK, CACNA1B, FRAS1, RIF1, ZNF200, ELP3, KLF17P1, AURKB
